# FOXD3 OE MOUSE GSE58960 CREEDSID GENE 1415

Organism: Mus musculus
Source: Enrichr library TF Perturbations Followed by Expression
Set type: genes differentially expressed after knockdown, knockout, mutation or overexpression of the named gene
Resource: http://www.ncbi.nlm.nih.gov/geo/

Up-regulated or higher (247):
Ndufs6, Meg3, Ajuba, Bex3, Atp5f1c, Fabp5, Prom1, Dek, Uqcrfs1, Ccz1, Glrx5, Srsf9, Ntan1, Cd24a, Pold2, Zcrb1, Rps27a, Ccng1, Tmem126a, Pfn1, Thoc7, Hnrnpa3, Psma3, Mapk1ip1l, Cops9,
H3f3a, Mat2a, Gng5, Odc1, Ndufa2, Atp6v1f, Laptm4a, Ddit4, Rtn3, Snx17, Pls3, Fkbp1a, Wdr75, Dhx15, Vdac3, Cachd1, Psenen, Lefty1, Psip1, Gnai2, NR1I4, Tomm20, Rheb, Tcf7l1, Rpl15,
Mdh2, Tpm4, Id1, Slc7a5, Pip4p2, Stag2, Slc25a3, Tlr2, Itm2c, Larp1, Snrpd2, Ccnd2, Lrrc58, Sinhcaf, Tma7, Myl12b, Psmc4, Actb, Frmd4b, Chmp4b, Pim2, Rps15a, Timm8b, Timm17a, Lsm3,
Rplp0, Pxdn, Rpl35a, Magoh, Id3, Pmm1, Cul1, Txnip, Srsf3, Atp5mk, Tuba1a, Mrpl12, Dnajc9, Rab5a, Hnrnpa0, Rps27l, Rps24, Pitx2, Rpl26, Snhg4, Mrto4, Abcc4, Mtx1, Ybx3, Rpl23a,
Tsen15, Pcbp2, Stmn2, Rpl27, Ddx5, Nedd8, Laptm4b, Ndufc2, H3f3b, Dusp6, Nefl, Atp5f1b, Tmem147, Sox11, Gyg1, Eif3f, Cbfb, Smyd2, Cdkn1c, Gja1, Aurkaip1, Mtm1, Cdk2ap1, Ina, Fth1,
Mycn, Ppid, Lsm4, Serpine2, Eif4g2, Fat1, Smarca1, Lgals1, Skil, Cks1b, Krtcap2, Mdk, Cnn3, Snrnp27, Phlda2, Id2, Snhg8, Top1, Pik3cd, Prmt1, Bend3, Pgk1, Dynll2, Pfdn4, Pgam5,
Rpl14, Grb10, C1qbp, Mthfd1, Vim, Morf4l2, Itm2a, Zc2hc1a, Ddx3x, Rpl31, Ctsl, Sbk1, Tbca, Efnb2, Sulf1, Polr2k, Dusp9, Canx, Mff, Rps11, Ppp2ca, Armcx1, Cdk4, H2az1, Ssr3,
Dnmt3b, Uqcrh, Rpl36a, Eef1e1, Nrep, Klhl9, Dctpp1, Rpl19, Calca, Sox4, Romo1, Ppib, Pebp1, Polr2g, Csnk2b, Dnmt3a, Ccn2, Lbr, Klhdc2, Pin1, Prdx1, Snx5, Arl3, Tceal8, Dut,
Chchd2, Trh, Rpl22l1, Pgrmc1, Rbm3, Nono, Pdcd5, Itga6, Lamtor1, Tmem47, Ndufa5, Snrpe, Mrps34, Serf2, Tcfl5, Tdg, Hmgn1, Sfrp2, Pycr2, Tvp23b, Cycs, Ddx39a, Ppp1r1a, Cfl1, Psma5,
Nutf2, Rbpms2, Csde1, H2bc13, Snrpb, Rcn2, Cmas, Eif5a, Limd2, Naca, Ddx1, Rpl27a, Ube2e1, Ran, Rbbp7, Prdx2, Dnajc7, Lpl, Maged1, Akr1a1, Ssrp1, Myh10

Down-regulated or lower (274):
Ccnb1, Sirt1, Wasf1, Cripto, Calcoco2, Klf4, Rpn1, Pfkp, Slc38a4, Ndufa6, Tcea3, Tpd52, Plrg1, Mtf2, Pdha1, Ubl3, Picalm, Fam117a, Ruvbl1, Gjb3, Gtsf1l, Ckb, Msh6, Zfp36l1, Uba52,
Tubb2b, Scpep1, Rars1, Hspa8, Csrp2, Cep55, Eed, Sgk1, Tet2, Zmym1, Dennd2c, Lgals3, Kat6b, Sdhb, Vdac1, Lrrc34, Igf2bp2, Fau, Xbp1, Apoe, Fam169a, Kdm3a, Tns3, Pcolce, Ddc,
Psmb7, Nucks1, Rps7, Usp7, Nudt4, Tdh, Cox5a, Trip12, Rell1, Cdt1, Ak2, Tbrg1, Ube2a, Lig1, Tuba4a, Mageb16, Prdm14, Hsp90b1, Cacybp, Uba3, Psma4, Ly75, Eftud2, Macroh2a1, Eras,
Gli2, Tet1, Fubp3, Upp1, Ubxn2a, Gcsh, Triml1, Rpl10, Acadm, Eif5, Nanog, Mfge8, Tuba1b, Dppa4, Bms1, Cks2, Smarca5, Smim14, Dppa2, Dhx16, Pou4f2, Mreg, Fig4, Ltv1, Ifitm3,
Mylpf, Chchd10, Emp1, Ei24, Tbx3, Phc1, Pttg1, Aard, Thumpd1, Cdc20, Cst3, Bccip, Igfbp2, Gabpa, Mcm3ap, Actl6a, Ube2c, Srp72, Hat1, Eif1, Tcl1, Cbr3, Prr13, Asns, Sfr1,
Pdpk1, Tdrp, Dkc1, Dyrk3, Hsp90aa1, Pcolce2, Polr2b, Ubald2, Usp48, Morc3, Creld2, Cct5, Ralbp1, Cisd3, Tdp2, Rpa1, Slc25a20, Ccnb2, Impdh2, Hprt1, Klf10, Snx2, Etfb, Polr1c, Ctnna1,
Map2k1, Cfdp1, Manba, URAHP, Gnl3, Inhbb, Lasp1, Tjp2, Wfdc2, Ccnb1ip1, Trim25, Gsta4, Hsp90ab1, Rpl39l, Pnn, Actn4, Ppia, Sox2, Rpl6, Tfcp2l1, Morc1, Wsb1, Npl, Perp, Enah,
Rps4x, Papolg, Etv5, Rps26, Hnrnpu, RPS4XP3, Fbxo5, Zwilch, Lage3, Sod2, B3galnt1, Bmp4, Rbbp5, Ifitm1, Ubxn1, Tex10, Klf2, Elovl5, Pabpn1, Btg1, Dap3, Ooep, Spp1, Nup93, G3bp2,
Rnaseh2b, Cdca3, Ubr5, Ngdn, Pgam1, Haus7, Eef1b2, Snhg3, Ifitm2, Hck, Hspb1, Sap30, Ezh2, Prkci, Xrcc5, Chmp1a, Sall4, Zfp42, Setx, Fbxo15, Rab9, Cox6a1, Fam25a, Adgre5, Noct,
Polr2i, Pdk1, Mcm4, Cox4i1, Wtap, Parp1, Cd9, Fabp3, Prr14l, Ptges3, Oaz1, Snhg6, Slc2a3, Cisd1, Cdc5l, Glud1, L1td1, Acot9, Brca2, Cfap20, Nfatc2ip, Lap3, Ccpg1, Chordc1, Rpl28,
Zic3, Sugt1, Gpx1, Tfap2c, Nfkbia, Ndufa8, Gabarapl2, Cth, Clk1, Senp3, Ahcy, Eif2s2, Pno1, Tead1, Hnrnpul1, Esco2, Trappc8, Pcna, Rmnd5b, Fblim1, Klf5, S100a6, Dhx40, Eif4a2

Study: GSE58960
